Gene list: Simvastatin
Species: Homo sapiens
Database: Enrichr library LINCS L1000 Chem Pert Consensus Sigs
Set type: genes differentially expressed after treatment with a drug or compound
Resource: https://maayanlab.cloud/sigcom-lincs/#/Download

Up-regulated or higher (246):
SCD OLFM1 IGFBP2 RUFY3 REEP1 CETN2 CLEC11A ZYX AHNAK SLC2A6 TOB1 ZCCHC24 ADCY2 CLIC3 ARMCX1 CFP PEG3 LIPA SCNN1A TGFBR3 SETBP1 TRIOBP MYCN CKB G6PD
NR2F1 DBI STK10 TUBB2A CXCL12 FASN HNMT PDCD4 HMG20B TPPP3 KLK11 SIX2 CEACAM5 ZNF91 NSDHL GPX2 RALGDS JUND SLC29A2 ADCY1 TLE5 SLURP1 ELOVL6 ALDOC IDI1
NCOA3 CDH1 GAS1 PCOLCE2 MSMO1 CALML5 TMEM255A EBP SCGB2A2 ADD3 ACACA MEIS1 DNAJB1 MSRB1 TMEM97 GSTA4 SREBF1 WNT5A CDC25B PKM CES1 MARCKS HMGCS1 TOX3 UCP2
DIAPH2 AHNAK2 FAXDC2 LPAR2 TMT1A C7 IDH1 RABEP2 ASCL1 FABP7 ZMYND8 RET MICAL1 FSCN1 CARHSP1 HDAC6 GALNT6 CORO1A ETFB WDTC1 EEF1A2 TRIB2 AK4 HSD17B7 DLK1
MEIS2 ORAI3 SOX4 NCAM1 PBX1 STAR L1CAM SOBP CDK14 ME1 MFAP4 MAFB TCF25 NR2F2 TSC22D3 GREB1 LDLR APOD CSTA TSPAN8 GDI1 CCNF ZNF185 TUBB3 VAT1
COG7 MAGED1 JUN CAPN3 MVP WFDC1 TIMP1 NES IDH2 CFD TUBA1A SEMA4C MGLL ACAT2 HSPA1A PLIN2 TMCC1 CHD9 FDPS DHCR24 ERG28 TARBP1 RAB5B CELSR2 CAPNS1
TXNIP SRPX FLNA SLC25A1 COX7A1 CRIP1 BTG2 PIK3R3 TM7SF2 SMPDL3A INSIG1 KDM5D RASA4 HMGCR TUBB4B SC5D ATP5MC2 SREBF2 CHGB NSG1 TCN1 FHOD1 TFF1 CYP51A1 ANXA6
SLC27A2 WIPI1 HSPA6 BPIFA1 LPIN1 CLCA2 SMARCD2 EIF1AY ID2 KLF2 ATP6AP1 FABP3 CRYBG1 CDKN1B CHD7 SLC12A2 HMGB3 ARG1 CX3CR1 SLC24A3 CCNG2 LPCAT1 CCL19 SLC35E2B MARCKSL1
ACSL1 MKNK2 MVD RTN2 DDIT4 DHCR7 CDC42EP4 TF SRD5A1 RAP2A ZBTB18 MUC5B PYCARD SQLE TFF3 FADS2 FAR2 NPIPB3 PNPLA3 FADS1 RPS4Y1 ACLY TBC1D17 SPG7 ACSL3
MSMB CALHM2 SLC26A6 HAL AACS RHOB GOLGA8A LSS QPRT RDH11 IGFBP5 PEBP1 KDM3A RPL10 AZGP1 FDFT1 MVK ATP2B4 MID1IP1 NPIPA1 INSM1

Down-regulated or lower (244):
LIMS1, GJA1, STAM, DLC1, GCFC2, LAPTM4B, MRTO4, PNO1, MYC, RGCC, TPD52, FAM216A, MAOA, CSGALNACT1, VCAM1, PUM3, CXCL10, GUCY1A1, TM4SF1, TMEM126B, CCN2, ANKRD1, TGFBI, F2RL1, COL5A2,
FOXF2, IDO1, MOCOS, CADM1, S100A2, TMEM123, CKS1B, LOXL2, FNDC3B, SERPINE1, RRAS2, HEBP1, SELENOF, PTGS2, CD55, GLIPR1, TCEAL9, CRYAB, SLC3A2, TPD52L1, ID1, ZEB1, ALDH1A3, GBP1, RAI14,
UPP1, CD2AP, MMP7, CHAC1, ABHD3, TCIM, CCDC86, TNS3, NLRP2, SLC1A3, UTP18, EIF5A, MAPKAPK5, LY96, EVI2A, PER2, CD320, BAG2, PLOD1, ALG5, STC2, ID3, TNFRSF12A, TNFSF4, TAGLN,
WDR3, HSPA4L, STOML2, LARP6, CLDND1, NNMT, SIK1, TIMM9, MET, FZD6, KLF9, TFPI2, CNN3, CHI3L1, AGAP1, BEX3, NXN, RND3, PTP4A1, LRRC1, MAK16, EMP1, CTSB, FKBP11, CLEC2B,
GADD45A, EFEMP1, IFRD2, SAMSN1, MT1M, IL7R, FOSL1, DCK, EDN1, DKK1, GLS, CXADR, CFI, ATF3, NEDD4, MBNL2, NMT2, CEBPZ, FNDC3A, PRAME, TGFB2, SLC25A32, IPO13, TMEM106C, TPM1,
FHL2, STT3A, DDX47, CAP2, KRT7, F3, PRKCI, BTG3, MALL, ZNHIT6, PLS3, RHOBTB3, TMEM106B, CXCL8, NEDD9, LAMP3, ALOX5, CXCL1, PDGFC, SLC26A2, LOX, PLAU, IL13RA2, UFM1, EIF2S2,
KRT18, RARRES1, PALLD, MNAT1, ARG2, RCAN1, KRT13, VGLL4, ITPR3, CD40, WWC1, MYO1B, NOC3L, CLIC5, PLOD2, CXCL13, SLC7A1, HBEGF, SLC16A1, P3H2, TPST2, PMP22, GPRC5A, FYB1, CD69,
SERPINI1, SRGN, CLDN1, MCFD2, MORC4, UTP14A, ELL2, UCK2, PSAT1, CXCL11, IFRD1, GIMAP6, CSRP1, MICAL2, ASNS, MECOM, DDX10, CCN1, YRDC, SLC7A5, ARNT2, REXO2, AGPAT5, ITGA6, CTSZ,
ANXA1, JCHAIN, TMEM158, IGFBP3, AXL, SNAI2, DLG1, GNG11, LCN2, PLK2, METTL5, SDC2, RNASE1, ARHGAP29, POLR1D, ANXA3, FST, MMP13, COL11A1, PTPRM, MMP11, SLC4A4, KRT5, HERC5, BMP2,
TSPYL5, FOLR1, GTPBP4, HLA-DQA1, PLA2G4A, SLC39A14, TNFRSF21, EXT1, REG3A, LDHB, CD163, DDX21, GIMAP4, ENOPH1, P4HTM, PRKAG2, BIRC3, MAFF, ITGAV
